Organism: Homo sapiens
Source: Enrichr library LINCS L1000 Chem Pert
Set type: genes differentially expressed after treatment with a drug or compound
Resource: https://clue.io/

Up-regulated or higher (108):
- AASS (aminoadipate-semialdehyde synthase)
- ABCD3 (ATP binding cassette subfamily D member 3)
- ABCF2 (ATP binding cassette subfamily F member 2)
- ABHD2 (abhydrolase domain containing 2, acylglycerol lipase)
- ACAA2 (acetyl-CoA acyltransferase 2)
- ADAM17 (ADAM metallopeptidase domain 17)
- ADAMTS7 (ADAM metallopeptidase with thrombospondin type 1 motif 7)
- ADCY9 (adenylate cyclase 9)
- ADH5 (alcohol dehydrogenase 5 (class III), chi polypeptide)
- AHSA1 (activator of HSP90 ATPase activity 1)
- AK2 (adenylate kinase 2)
- AKTIP (AKT interacting protein)
- ANGPT2 (angiopoietin 2)
- AP2S1 (adaptor related protein complex 2 subunit sigma 1)
- APOE (apolipoprotein E)
- ARHGAP35 (Rho GTPase activating protein 35)
- ASB8 (ankyrin repeat and SOCS box containing 8)
- ASIC2 (acid sensing ion channel subunit 2)
- ASMTL-AS1 (ASMTL antisense RNA 1)
- ATP2B3 (ATPase plasma membrane Ca2+ transporting 3)
- ATP4B (ATPase H+/K+ transporting subunit beta)
- ATP6V1E1 (ATPase H+ transporting V1 subunit E1)
- ATRX (ATRX chromatin remodeler)
- ATXN1 (ataxin 1)
- BAP1 (BRCA1 associated deubiquitinase 1)
- BBX (BBX high mobility group box domain containing)
- BNIP3 (BCL2 interacting protein 3)
- C11orf71 (chromosome 11 open reading frame 71)
- C5 (complement C5)
- CACNA1G (calcium voltage-gated channel subunit alpha1 G)
- CADM4 (cell adhesion molecule 4)
- CALM3 (calmodulin 3)
- CALU (calumenin)
- CALY (calcyon neuron specific vesicular protein)
- CCDC59 (coiled-coil domain containing 59)
- CCL25 (C-C motif chemokine ligand 25)
- CCND2 (cyclin D2)
- CD44 (CD44 molecule (IN blood group))
- CD84 (CD84 molecule)
- CDH3 (cadherin 3)
- CEP104 (centrosomal protein 104)
- CEP170 (centrosomal protein 170)
- CLEC16A (C-type lectin domain containing 16A)
- CLN5 (CLN5 lysosomal BMP synthase)
- CMPK1 (cytidine/uridine monophosphate kinase 1)
- COCH (cochlin)
- COPZ1 (coat protein complex I subunit zeta 1)
- CORO1A (coronin 1A)
- COX16 (cytochrome c oxidase assembly factor COX16)
- CPNE3 (copine 3)
- CRCP (CGRP receptor component)
- DAPK1 (death associated protein kinase 1)
- DICER1 (dicer 1, ribonuclease III)
- ELAC2 (elaC ribonuclease Z 2)
- EN1 (engrailed homeobox 1)
- EPS8 (EGFR pathway substrate 8, signaling adaptor)
- FOXC2 (forkhead box C2)
- GABRG2 (gamma-aminobutyric acid type A receptor subunit gamma2)
- GNA11 (G protein subunit alpha 11)
- GNAO1 (G protein subunit alpha o1)
- GOLGB1 (golgin B1)
- GTF2E2 (general transcription factor IIE subunit 2)
- HFE (homeostatic iron regulator)
- HHLA1 (HHLA1 neighbor of OC90)
- HNF4G (hepatocyte nuclear factor 4 gamma)
- HNRNPH2 (heterogeneous nuclear ribonucleoprotein H2)
- HOMER2 (homer scaffold protein 2)
- HSP90B1 (heat shock protein 90 beta family member 1)
- IGF2R (insulin like growth factor 2 receptor)
- ISOC1 (isochorismatase domain containing 1)
- ITGA4 (integrin subunit alpha 4)
- JPT2 (Jupiter microtubule associated homolog 2)
- KLHL21 (kelch like family member 21)
- KRT19P2 (keratin 19 pseudogene 2)
- LAP3 (leucine aminopeptidase 3)
- LILRB3 (leukocyte immunoglobulin like receptor B3)
- LLPH (LLP homolog, long-term synaptic facilitation factor)
- LOC1720
- MELK (maternal embryonic leucine zipper kinase)
- NAXD (NAD(P)HX dehydratase)
- NPHP4 (nephrocystin 4)
- NRIP3 (nuclear receptor interacting protein 3)
- NRL (neural retina leucine zipper)
- NUDT21 (nudix hydrolase 21)
- PIP4K2C (phosphatidylinositol-5-phosphate 4-kinase type 2 gamma)
- PKIG (cAMP-dependent protein kinase inhibitor gamma)
- PRCP (prolylcarboxypeptidase)
- PTK2B (protein tyrosine kinase 2 beta)
- RAD50 (RAD50 double strand break repair protein)
- RASA1 (RAS p21 protein activator 1)
- RASGRP2 (RAS guanyl releasing protein 2)
- RMI1 (RecQ mediated genome instability 1)
- RPA2 (replication protein A2)
- SOX11 (SRY-box transcription factor 11)
- SPATA6 (spermatogenesis associated 6)
- TACC2 (transforming acidic coiled-coil containing protein 2)
- TAF1A (TATA-box binding protein associated factor, RNA polymerase I subunit A)
- TBC1D1 (TBC1 domain family member 1)
- TEX41 (testis expressed 41)
- TGFB2 (transforming growth factor beta 2)
- TJAP1 (tight junction associated protein 1)
- TRIM13 (tripartite motif containing 13)
- UBE2C (ubiquitin conjugating enzyme E2 C)
- ZNF586 (zinc finger protein 586)
- ZNF821 (zinc finger protein 821)
- ZNF862 (zinc finger protein 862)
- ZNF93 (zinc finger protein 93)
- ZZEF1 (zinc finger ZZ-type and EF-hand domain containing 1)

Down-regulated or lower (62):
- FPGS (folylpolyglutamate synthase)
- SMNDC1 (survival motor neuron domain containing 1)
- FMO2 (flavin containing dimethylaniline monoxygenase 2)
- SMARCC1 (SWI/SNF related BAF chromatin remodeling complex subunit C1)
- EPOR (erythropoietin receptor)
- RASGRF1 (Ras protein specific guanine nucleotide releasing factor 1)
- ANK2 (ankyrin 2)
- INHBA (inhibin subunit beta A)
- GNAS (GNAS complex locus)
- NCK2 (NCK adaptor protein 2)
- DYNLL1 (dynein light chain LC8-type 1)
- NOP14-AS1 (NOP14 antisense RNA 1)
- NTRK2 (neurotrophic receptor tyrosine kinase 2)
- HBB (hemoglobin subunit beta)
- DNAJC4 (DnaJ heat shock protein family (Hsp40) member C4)
- COPB2 (coat protein complex I subunit beta 2)
- ECEL1 (endothelin converting enzyme like 1)
- IL22RA1 (interleukin 22 receptor subunit alpha 1)
- KCNQ1 (potassium voltage-gated channel subfamily Q member 1)
- FPR3 (formyl peptide receptor 3)
- GPRC5D (G protein-coupled receptor class C group 5 member D)
- LCN2 (lipocalin 2)
- GDPD5 (glycerophosphodiester phosphodiesterase domain containing 5)
- LILRB3 (leukocyte immunoglobulin like receptor B3)
- NET1 (neuroepithelial cell transforming 1)
- LPCAT4 (lysophosphatidylcholine acyltransferase 4)
- CPOX (coproporphyrinogen oxidase)
- ASMT (acetylserotonin O-methyltransferase)
- BMP3 (bone morphogenetic protein 3)
- LPGAT1 (lysophosphatidylglycerol acyltransferase 1)
- BABAM2 (BRISC and BRCA1 A complex member 2)
- APRT (adenine phosphoribosyltransferase)
- DOCK6 (dedicator of cytokinesis 6)
- PPP1R7 (protein phosphatase 1 regulatory subunit 7)
- NRF1 (nuclear respiratory factor 1)
- IL13RA1 (interleukin 13 receptor subunit alpha 1)
- C1QBP (complement C1q binding protein)
- YWHAE (tyrosine 3-monooxygenase/tryptophan 5-monooxygenase activation protein epsilon)
- PPP1R12B (protein phosphatase 1 regulatory subunit 12B)
- FANCI (FA complementation group I)
- PPP1R17 (protein phosphatase 1 regulatory subunit 17)
- LAMTOR5 (late endosomal/lysosomal adaptor, MAPK and MTOR activator 5)
- BMP2K (BMP2 inducible kinase)
- UBE3C (ubiquitin protein ligase E3C)
- TNFSF13 (TNF superfamily member 13)
- CDK10 (cyclin dependent kinase 10)
- IGSF3 (immunoglobulin superfamily member 3)
- PCM1 (pericentriolar material 1)
- ARHGAP33 (Rho GTPase activating protein 33)
- KRT84 (keratin 84)
- GPAA1 (glycosylphosphatidylinositol anchor attachment 1)
- CEP164 (centrosomal protein 164)
- CDC20 (cell division cycle 20)
- RNPS1 (RNA binding protein with serine rich domain 1)
- PTGES (prostaglandin E synthase)
- ACO2 (aconitase 2)
- EVC (EvC ciliary complex subunit 1)
- USP6NL (USP6 N-terminal like)
- BAHD1 (bromo adjacent homology domain containing 1)
- EFCAB14 (EF-hand calcium binding domain 14)
- SESN1 (sestrin 1)
- CCNB1 (cyclin B1)

Set: CPC006 WSUDLCL2 6H-pifithrin- ?-10.0
